# Comparison Level Different Tissues GSE81842 4

Organism: Mus musculus
Source: Enrichr library RNAseq Automatic GEO Signatures Mouse
Set type: genes differentially expressed between conditions of a GEO RNA-seq study

Up-regulated or higher (250):
Cd36 Oxr1 Msi2 Clnk Scin Pira2 Csn1s2a Nupr1 Cd200r4 Acss2 Nepn Qrfprl Slc48a1 Slc38a12 Ptpn13 C7 Tmem64 Ezr Ttc41 Hk1 Ect2l Tec Cd63 C3ar1 Hacl1
Ptgir Stxbp6 Sord Arhgap6 Crisp1 Prkcb Diablo Ndrg1 Zbtb38 Bicd1 Padi2 Gnb4 Degs1 Fbxo9 Ttc39a Tef Hbb-bt Clec2i Mab21l2 Radx Iqgap2 Tpm1 Pcyt1a AIM1 Slc22a3
Asph Sectm1a Ankrd28 Neb Tpp1 Akr1c12 Cyp11a1 Enah Pgrmc1 Srgn Snap47 Chil4 Plscr1 Enpp5 Prxl2a Gphn Ddx4 Il2ra Xlr4a Il12rb2 Por Smpd1 Rffl Akr1c19 Fam20a
Ca2 Rab44 Abcd3 Nlrp4f Rexo2 Ntmt1 Mindy1 Serpina3f Glb1 Ero1a Pttg1ip Marveld2 Ccl1 Fut8 Adamts6 Clec4e Mctp1 St3gal2 St7 Spns2 Angpt1 Trgc1 Klhl4 Nedd4 Nqo1
Pdcd1 Itga6 Zfp983 Arap3 Neto2 Tfr2 Mllt3 Ehd3 Tom1l1 Clstn3 Ca13 Nedd4l Hs3st1 Mecom Lif Lss Nudt7 Bcl2l1 Pip5k1b Tgm1 Ctla2a Hdc Tmod1 Cd9 Lgals9
Xlr4b Gpsm2 Bcl2 F2rl2 Ptpn7 Adgra3 Serpinb6a Slc39a4 Lilrb4b Rapsn Il1rl1 Muc13 Tuba8 Abcb1a Sh3rf2 Gna14 Cd55 Inpp4b Ephx2 Ctsd Adgre1 Dkkl1 Bbx Cish Sgk1
Zfp760 Ptgr3 Hpgds Pafah2 Slc18a2 Tox Zcchc7 Pgm2l1 Ngly1 Trim38 Adgrg1 Hsd3b7 Kcnk5 Chil5 Pld3 Bnip3 Ecm1 Cystm1 Rhof Hnf4a Myo10 Gmds Hemgn Gpr34 Sult6b2
Ndrg2 Csrp3 Khdc1a Tph1 Dapp1 Plek Csgalnact1 Gmpr Cped1 Rab37 Muc3a D630039A03Rik Alox5 Dtnbp1 Plxdc2 Itga7 Nabp1 Hoxa9 Btd Tmem51 Thy1 Plekhf1 Prkar2b Havcr2 Akr1c13
Ahi1 Klhl22 Nucb1 Ivl Lrp12 Deptor Gsn Pdlim5 Epcip Meis1 Itga2b Abi3bp Semg1 Gata2 Tmem237 Lat2 Slc7a8 Snap23 Tbxas1 Aqp9 Nt5c3 Sytl1 Siglecf Serpina3g Col18a1 Socs2
Clec10a Nt5e F2r Blcap Tshz1 Rasgef1b Vcl Papss2 Gfi1b Avil Tmem14a Tnfrsf9 Lilrb4a Pik3r1 Tax1bp1 Gzmb Trgc4 Eya1 Pcx Furin Echdc1 Pcyt1b Ptprg Rab38

Down-regulated or lower (250):
Dnase1l3, Tagap, Cd4, Slamf7, Cyth4, Lbp, Cd247, Tnfrsf13c, Itpripl1, Cd163, Scpep1, Cnnm4, Ppp1r16b, H2-Ab1, Hmox2, Cd209a, Sorl1, Mzb1, Rnd3, Gpr183, Cd74, Ldhb, Blnk, Blk, Ms4a6b,
Ccr5, Trbc1, Plac8, Igkv8-30, Tlr11, Nrn1, Milr1, Parp8, Kctd12, Gvin3, Gm29094, Pld4, Ighv1-74, Fcgr2b, Tifa, Il2rb, Fcgrt, Gcnt2, Rab7b, Notch1, Il16, Dse, Cd7, Tpm4, Coro7,
Il6ra, Cd86, Stx1a, Cd28, Tnfrsf1a, Trac, H2-Eb1, Mn1, Ifi205, Wdfy1, Cd79b, Ticam2, Gatm, Cd83, Cyb561a3, Itgax, Ptpro, Slc2a10, Ms4a6d, Bex6, Irf8, Satb1, Cox6a2, Gm2a, Adgrl4,
Macroh2a1, Gbp3, Ccr8, 5031439G07Rik, Igkv2-109, Igkc, Tifab, Bcl2a1a, Abcd1, Cd44, Tbc1d9, Ighv10-3, Ctsh, Gimap4, Cd38, Gpr141b, Dusp22, Asah1, Lgmn, Nemp2, Tmem229b, Igkv4-74, Mgl2, Il12a, Map3k1,
Tfec, Bcl2a1b, Prtn3, Tspo, Slc16a14, Ctla4, Kcnip3, Csf3r, Ctse, Slc4a8, Cd3g, Jchain, Pstpip1, Ighv2-3, Tnfrsf4, H2-DMa, Ccr7, Ighv3-6, Ppm1k, Gpr160, Stom, Csf1r, Lair1, Ighv1-62-2, Ncs1,
Ms4a4b, Rgs16, Trex1, Sgk3, Irf7, Nfam1, Tnfaip1, Slamf6, H2-Aa, Ctss, Stard5, Iglc3, Tasl2, Klf4, Gramd2b, Aldh1b1, Il21r, Abcg3, Tent5c, Naaa, Igkv4-57, Rbm47, Adgrg5, Aif1, Chdh,
H2-DMb1, Tmem50b, Ikzf3, Pycard, Ppm1h, Unc93b1, Ly6d, Ighv1-85, Cd52, Clec5a, Cfp, Gpr35, Limd2, Ifi204, Clec7a, Igkv14-126, Hfe, Gimap7, Ifi203, Enc1, Dpp4, 9930111J21Rik1, Pik3r6, Soat1, Ms4a4c,
C1rl, Dntt, Ighm, Gnaq, Ggt5, Ednrb, Serpinf1, Tmem109, Ccr9, Sox4, I830077J02Rik, Ighv1-39, Ms4a6c, Phf11b, Gvin-ps6, Pak1, Pde4b, Mpo, Sh2d2a, Trbc2, Btla, Cyria, Cd300a, Hrh1, Cd79a,
Igkv14-111, Dynlt5, Fgd2, Dmkn, Rubcnl, Gria3, Slamf8, Ifi211, Cd6, Psap, Igkv8-27, Ighv11-2, Themis2, H2-DMb2, Cst3, Igkv3-1, Ighg2c, Ighv1-18, Mgat1, Kmo, Mndal, Gpr171, Gpr18, Lsp1, Syngr2,
Bcl2a1d, Klrk1, Evl, Slc12a9, Themis, Igkv9-124, Ifi209, F13a1, BC035044, Cd27, Siglech, Icosl, Ly86, Cxcr4, Iglc1, Klrd1, Sting1, Ighv5-4, Vrk1, Sell, Igha, Igkv17-121, Fgr, Ifi30, Ly9

Study: GSE81842
